Organism: Homo sapiens
Source: Harmonizome dataset NIBR DRUG-seq U2OS MoA Box Gene Expression Profiles
Set type: drug perturbation
Association: gene-drug perturbation associations by differential expression of gene following drug perturbation
Measurement: gene expression by RNA-seq

Increased expression (1):
RPL37

Set: AE-59-ZQ55_10uM
Dose=10uM, Vofopitant, Tachykinin NK1 Antagonists targeting CYP2D6, TACR1 (Novartis, 6918331)
Link: https://pubchem.ncbi.nlm.nih.gov/compound/6918331
